# ISOX

Organism: Homo sapiens
Source: Harmonizome dataset LINCS L1000 CMAP Chemical Perturbation Consensus Signatures
Set type: small molecule perturbation
Association: gene-small molecule associations by differential expression of gene following small molecule perturbation
Measurement: gene expression by L1000 assay

Increased expression (11):
PLA2G15, GLRX, NME7, ST3GAL5, GCDH, CCND3, CD22, STXBP1, PTPN1, GMCL1, ALDOC

Decreased expression (15):
KEAP1, SUV39H1, GATAD1, PMF1, UFC1, TLCD3A, AKAP8, ATF1, RCC1L, CCL7, ZFP64, GABPB1, STAG1, TMED1, TYMS
